Organism: Homo sapiens
Source: DSigDB
Evidence: expression signature from Connectivity Map microarrays

Down in MCF7 cells (9):
- EIF5A (eukaryotic translation initiation factor 5A)
- MCM4 (minichromosome maintenance complex component 4)
- MIR4745 (microRNA 4745)
- PTBP1 (polypyrimidine tract binding protein 1)
- RRN3 (RNA polymerase I transcription factor RRN3)
- RRN3P1 (RRN3 pseudogene 1)
- RRN3P2 (RRN3 pseudogene 2)
- TAF9B (TATA-box binding protein associated factor 9b)
- WDR1 (WD repeat domain 1)

Down in PC3 cells (27):
NUCKS1, IK, RPAIN, EEF1D, PRRC2C, ANKRD12, EIF5B, MRPL52, RAB2A, PGK1, UTP18, FGFR2, TCF3, TWF1, VDAC3, H2AX, ENO1, RPL38, RPLP2, RPL14, TMCO6, RANBP1, NCKAP1, RHEB, EEF1E1,
TXN, ATP6V0E1

Compound: propantheline bromide
